TMI-15
Homo sapiens, Enrichr library LINCS L1000 Chem Pert Consensus Sigs

Set type: genes differentially expressed after treatment with a drug or compound
Resource: https://maayanlab.cloud/sigcom-lincs/#/Download

Up-regulated or higher (247):
ABCB1, ABCG2, ABLIM1, ACKR3, ADAMDEC1, ADAMTS5, ADGRE1, ADRB2, AHNAK2, AIF1, AK4, ALDH5A1, ALDOB, ALG6, ANGPTL2, ANK2, AOC1, APOA1, ASPA, ATP8B4, BASP1, BNC2, BSG, BST2, BTG2,
C1R, C1S, C3, CALB1, CAP2, CCL19, CCL20, CCL4, CCL5, CCNA1, CD74, CD81, CD8A, CDH1, CDV3, CFB, CFDP1, CGA, CILP, CITED2, CLIC2, CLU, CORO1A, COX17, COX6C,
CPA3, CPE, CPS1, CRABP1, CSF2RB, CST7, CSTA, CTSK, CTSW, CX3CR1, CXCL10, CXCL12, CXCL13, CXCL9, CYP26B1, DEFB1, DEFB4A, DEPTOR, DLD, DNMT3B, DPY19L4, DST, EEF1A2, EIF4EBP2, ENPEP,
ENPP1, ENY2, EPHX1, EPPK1, ESR1, FABP1, FABP4, FADS1, FBXO11, FERMT2, FGF1, FMO1, FNBP1, FRS2, FZD5, G3BP1, GAS1, GATM, GBP1, GCH1, GPATCH8, GPR137B, GREB1, GRINA, GSTA1,
GZMA, GZMB, GZMH, GZMK, HMG20B, HMGN5, HNMT, HPGD, HSPA2, HSPB8, ICAM1, IDI1, IDO1, IFI27, IGF1, IGFBP4, IL1B, JARID2, KANK2, KAT2B, KHK, KLK10, KLK11, KLRD1, KLRK1,
KYNU, LCK, LGALS1, LGALS2, LIN28A, LPP, LRIG1, LSM5, LSM8, LSS, LTBP1, LYN, MAB21L2, MAF, MAFB, MAP7, MARCKS, MATN2, MBP, MEIS1, METRN, MICB, MITF, MMP3, MT1F,
MTTP, MTUS1, MYCN, NAT1, NECTIN3, NGRN, NKG7, NR2F2, NR5A2, OAT, OGN, OLFM1, OSR2, PBLD, PBX1, PCK1, PDGFD, PDGFRL, PIP4K2A, PLAAT3, PLAAT4, PLAC8, PLEK, PLEKHA5, PLK1,
PLXNC1, PODXL, POLDIP2, PPIF, PPP2R2B, PRF1, PSMD10, PTCH1, PTGDS, PTGER4, PTGES, PUF60, QPRT, RAP2A, RARRES2, RASSF2, REG1A, REG3A, RGL1, RGS13, RHOBTB1, ROBO1, RUNX3, SELE, SELENOP,
SERPINB1, SERPINB3, SERPINB9, SFRP4, SGCE, SGPL1, SLC1A3, SLC22A4, SLC24A3, SLC26A2, SLC27A2, SLC39A4, SLC39A6, SLC46A3, SLC4A4, SMTN, SPARCL1, SPINK2, SQLE, STXBP2, TAP1, TARP, TDO2, TFF3, TFPI,
TFPI2, TFRC, TIMM22, TM7SF2, TMEM97, TMPRSS3, TMT1A, TNFRSF9, TNS3, TOX, TPBG, TST, TUBB2A, UGT2A3, UPK1B, VCAM1, VPS13B, VTCN1, WT1, WWOX, XCL1, ZBTB20

Down-regulated or lower (245):
ABCC3, ACSL1, ACTN1, ACTR10, ACVR1B, ADPRM, ALOX15B, ALOX5, ANP32B, APEX1, AQP3, AQP4, ASNS, ASPH, ATP6V1F, AZGP1, BGN, BTBD3, BUD23, C5AR1, CASP10, CCL18, CCNB1IP1, CCR2, CD151,
CD1B, CD1D, CD1E, CD200, CD320, CD55, CD58, CDC25B, CDC42EP3, CDKN1B, CEACAM6, CEMIP, CEP170, CEP68, CHEK1, CHI3L1, CHPT1, CITED1, CNN3, COCH, COPA, CORO1C, CPB1, CTSE, CTSS,
CTSZ, CXCL8, CYTIP, DACH1, DDIT4, DDX47, DGKA, DGKD, DIPK1A, DKK3, DNTT, DSTN, DYNLT1, ECM1, EDEM1, EDN3, EFEMP1, EFHC1, EFNA1, EIF3F, ELAVL4, ELK3, EMP1, EPHA3, EPS8,
ERAP2, ETHE1, ETV5, FAM216A, FAR2, FBXL5, FCGR2A, FCGR2B, FCN3, FDX1, FHL1, FKBP5, FOSL1, FOXG1, FXYD2, FXYD5, GLRB, GLRX, GNA15, GNAS, GSN, GYPC, HACD3, HBB, HEBP2,
HERPUD1, HK2, HMGA2, HMOX1, HMOX2, HOXB6, HPCAL1, ID1, ID3, IFT57, IL13RA2, IL27RA, INHBA, ITGA3, ITGA6, JAM3, KCNG1, KCNK3, KCNN4, KCNS3, KCTD5, KRT5, KRT7, LARP6, LBH,
LDLRAD4, LEF1, LPAR6, LRP4, LRRN3, MAGEB2, MAOA, MARCO, MCL1, ME2, MGP, MGST3, MMP7, MNDA, MOXD1, MPC2, MX1, NCF2, NCK2, NEDD9, NETO2, NFE2L2, NFE2L3, NFKBIA, NPTX2,
NR2F6, NRGN, OGFOD3, OLA1, P4HB, PACSIN3, PAPSS1, PARP2, PCOLCE, PDGFC, PFDN5, PGD, PGGHG, PHB2, PHLDA1, PIP5K1B, PKIA, PLAT, PLBD1, PLD3, PLIN2, PMEPA1, PNKP, POLR3C, PON3,
POU4F1, PPARG, PPOX, PRKCA, PRKCD, PRSS3, PSAT1, QPCT, QSOX1, RAB4A, RBM3, RETREG1, RNASET2, RNF128, RPS6KA1, RTN4, SCGB1A1, SELENOF, SERP1, SERPINB5, SFTPA2, SFTPB, SFTPD, SH3BGRL3, SH3TC1,
SH3YL1, SHB, SLC25A14, SLC6A15, SLPI, SMAGP, SMCHD1, SNAPC3, SNX10, SNX5, SOX9, SPARC, SSR2, ST18, STX3, SUN1, SYNGR3, TACSTD2, TAGLN, TAGLN2, TCF12, TCL1A, TCN1, TEX10, TGFA,
TGFBI, TIMP3, TKT, TM4SF1, TMBIM1, TMEM123, TMEM204, TMEM243, TNFRSF12A, TNFSF10, TRAPPC3, TRIB3, TRIM2, UCHL1, UFC1, USP7, VAPB, VSIG4, YIPF5, ZNF365
